SMAD4 KO MOUSE GSE49826 CREEDSID GENE 2401 UP
Mus musculus (genes given as human orthologs), ChEA3 benchmark signatures

Content: genes that go up after a single transcription factor is knocked out, knocked down or overexpressed (GEO study)

Genes (297):
ACRBP, ACTA1, ACTG2, ACTN2, ALAS1, ALDOA, ALPK3, AMD1, AMD1P2, ANGPTL4, ANKRD2, ANKRD23, ANO5, ARV1, ASB2, ATP5F1B, ATP5F1C, ATP5F1D, ATP5F1E, ATP5MC1, ATP5PO, ATP6V1G1, BCL6, BEX1, BGLAP,
BIN1, BLOC1S1, BMAL1, BOLA1, C12orf57, CACNA1S, CASQ1, CATSPERD, CAV3, CAVIN4, CCDC77, CD151, CD24, CD34, CD63, CD81, CELF1, CFD, CHAC1, CHCHD10, CHCHD2, CIAO2B, CILP, CITED4, CLU,
COL3A1, COX14, COX17, COX7C, COX8BP, CRAT, CREB5, CRYGN, CSNK2B, CTDNEP1, CTDSP1, DAPK2, DDI2, DENND1B, DHX32, DUSP1, DUSP26, DUSP8, EEF1A1, EIF1, EIF4G3, ENO3, ENTPD1, EXT2, FAM131A,
FASN, FAU, FBLN2, FBXO31, FBXO32, FHIP2B, FHL1, FITM1, FLNB, FLNC, FSTL1, GAA, GBE1, GCG, GMPR, GNPDA2, GPC1, GRN, GSN, GSTO1, H2AC1, H4C6, HDAC5, HDGF, HOXD4,
HSPA8, HSPA9, HSPB1, HSPB2, HSPG2, HTATSF1, HTRA1, HYPK, IFT122, JUND, KLF10, KLF2, KLF4, KLHDC3, KLHL30, KLHL40, KLK12, LAPTM4A, LGALS1, LMCD1, LPIN1, LSM4, LTBR, LUM, MARCHF2,
MB, MDH2, MEF2D, MFGE8, MKNK2, MLYCD, MORF4L2, MPL, MRFAP1, MRPL14, MRPL54, MRPS28, MRPS31, MRPS34, MSLN, MT-ND4L, MYBPC1, MYBPC2, MYH1, MYH2, MYH4, MYH6, MYH9, MYL11, MYL2,
MYL3, MYL9, MYO18A, MYO18B, MYOM2, MYOM3, MYOT, MYOZ2, NDUFA13, NDUFA9, NDUFAF2, NDUFB10, NDUFB2, NDUFB7, NDUFB9, NDUFS3, NDUFS7, NDUFV2, NEB, NEURL2, NFE2L1, NFIC, NID1, NOMO1, NPEPPS,
NT5DC3, OCRL, OXCT1, PBXIP1, PCOLCE, PDE4DIP, PDK4, PDLIM3, PDZRN3, PFKFB3, PHB2, PNPLA2, PNPLA3, PNRC1, POMT1, POPDC1, POPDC2, PPM1L, PPP1R14B, PPP1R1A, PPP1R27, PPP1R3C, PPP6R1, PRKACA, PSMA5,
PSMD3, PSME3, PTPRZ1, PVALB, PYGM, RAB7A, RBFOX1, RDM1, RNPEPL1, ROCK1, RPL22L1, RPL23A, RPL27, RPL30, RPLP0, RPLP1, RPLP2, RPS11, RPS13, RPS14, RPS21, RPS27L, RPS3, RPS4X, RPS5,
RPS7, RPS8, RXRG, S100A6, SAR1B, SCLY, SDHD, SELENOP, SENP3, SERF2, SERPINH1, SGCA, SHISA4, SLC16A3, SLC25A11, SLC25A4, SLC2A4, SLC41A3, SLC4A7, SMPD1, SMTN, SMTNL2, SNTA1, SOBP, SOD2,
SPARC, SPOP, SREBF1, STAC3, STN1, SYNM, SYNPO2L, TALDO1, TCAP, TCEA3, THRA, TIMP2, TMEM109, TMEM140, TMEM14A, TNFAIP2, TNFRSF12A, TNNC1, TNNI1, TNNT3, TPI1, TPM2, TPT1, TRIM63, TUBA4A,
TWF2, TXNIP, UBA52, UBALD2, UBB, UBC, UBXN1, UQCC2, UQCC3, UQCR11, UQCRB, UQCRFS1, UQCRH, UQCRQ, VAPA, VDAC2, VPS28, VWCE, XIRP1, YWHAH, ZBTB26, ZSCAN30
